Organism: Homo sapiens
Source: BioGRID ORCS
Library: Human CRISPR Library v.1.1 (CRISPRn, knockout, Cas9)
Format: Pool, negative selection
Genes scored: 17995
Analysis: BAGEL
Hit criterion: Score.1 (Bayes Factor) > 0.0
Study: Behan FM (2019), PMID 30971826

Hits (1526):
LCE1E, RPLP2, ANAPC1, RSL24D1, PPAN, RPL19, PRC1, ILF3, SEM1, RPL7, QARS1, CCT3, RAC1, TINF2, CDC45, POLR2C, PHF5A, CCNA2, HSPA9, BIRC5, RTF2, DDX21, THOC2, SNRPD1, CHMP6,
TBCB, EIF4A1, SNRNP200, RPL27A, EIF3B, CDC23, SF3B6, SUPT16H, HINFP, WDR43, TUBB, CCT4, WEE1, PUF60, NEDD1, POLR1F, SRSF1, IMP3, PLK1, PKMYT1, PAFAH1B1, NUTF2, NUF2, NSF, NPIPA5,
NOP58, SNU13, CIAO3, NAA50, MFAP1, MCM2, MAK16, MAD2L1, LSM5, LSM3, KIF23, KIF11, KAT8, IARS1, HMGCS1, H2BC15, H2BC7, HEATR1, GINS4, GINS2, GINS1, FAM86B1, ESPL1, ERVW-1, ERH,
EIF4A3, EIF3A, EFTUD2, EEF1A1, DYNLRB1, DTL, DHDDS, CTDP1, CSE1L, COPZ1, COPS5, COPB2, CHMP4B, CHMP2A, CDK1, CDC7, CDC27, CDC16, CCNK, BCL2L2-PABPN1, BANF1, AURKB, ATP6V1A, ARL2, ANAPC10,
ABCE1, XAB2, VPS25, VCP, UBTF, UBR4, UBL5, UBA52, TUBGCP4, TOP2A, TICRR, TBC1D3F, SS18L2, SRSF7, SRSF3, SRSF2, SRP54, SNRPG, SNRPF, SNRPE, SNRPD3, SNRPB2, SNRPA1, SMU1, SF3B5,
SF3B3, SF1, SEC13, SARS1, RUVBL2, RRM1, RPS8, RPS7, RPS3, RPS29, RPS28, RPS27A, RPS23, RPS20, RPS19, RPS15A, RPS15, RPS12, RPS11, RPL7A, RPL5, RPL37A, RPL36A, RPL34, RPL32,
RPL31, RPL30, RPL3, RPL23A, RPL23, RPL18A, RPL15, RPL13, RPA3, RGPD6, RAN, RACGAP1, PSMB4, PSMB3, PSMA7, PSMA6, PSMA3, PSMA2, POLR3B, POLR3A, POLR2K, POLR2B, POLR2A, POLD1, MED11,
VRK1, EEF2, ARIH1, COPB1, PRELID1, RCC1, NCBP1, RPL11, DDX56, PPIL2, PRPF38A, MED6, WDHD1, ERCC3, UFD1, NCBP2, CCND1, OGT, CRNKL1, PCNA, MED14, CCT8, GSPT1, UBE2M, MED20,
ATP2A2, EIF6, EIF3D, PHB2, TRIM37, MDN1, GPN2, WDR33, PSMD11, MYH9, ACTR10, GRB2, NHLRC2, SEC61A1, MAT2A, LSM2, UBE2I, CKAP5, CPSF3, RPS21, POLR2F, INTS9, LSM7, TUBA1B, LYRM4,
RPS16, PSMG4, WDR75, NPLOC4, EIF2S3, ISCU, U2AF2, H2AC14, NIP7, ORC6, PRPF31, UXT, NEDD8, POLA2, PRAMEF6, SF3A3, YARS1, DBR1, RPL21, RRN3, CIAO2B, RPL36, RPL26, TTC27, USP39,
TONSL, ZBTB35, GTF2E1, RPS14, DAD1, MPHOSPH10, TRAPPC3, SPC24, RPL8, SBDS, YBX1, FBXO5, RPL12, ARMC7, PSMD3, POP1, CDCA5, ELL, SNUPN, PCBP1, RBMX, DBF4, ATP6V0C, TRAPPC8, NUP85,
PSMD12, RPL10A, YJU2, KIN, VPS28, NCAPG2, POLR2G, PTPN23, ALG11, EIF2B2, MED22, PRIM1, PREB, RPS5, PCBP2, CDT1, PSMC3, CNOT3, SPC25, TOPBP1, NAPA, MED4, CDK9, LAS1L, GPN1,
RABGGTB, LONP1, DARS1, CENPW, HAUS1, EIF3F, INTS11, ECD, POLR3K, SACM1L, SSRP1, RPL13A, TCP1, SNW1, RPL17, EFL1, SART3, RBX1, ACTR2, PSMC4, LARS1, LRR1, IGBP1, EPRS1, PSMD6,
NUBP1, U2AF1, ACTR1A, WDR77, GOSR2, CLP1, DDX54, NAT10, SMC3, CENPM, HNRNPK, ELOB, TRAPPC1, DYNC1I2, DDX20, RCL1, PNN, ATR, RAD51, THOC7, ABCB7, PNO1, CPSF2, NARS1, DDX47,
POP5, PES1, BYSL, TUBGCP3, AQR, MED30, ACTL6A, MYC, EXOSC6, RACK1, KCMF1, PHB1, ACTR3, SEC61G, SKA1, RPLP1, AARS1, SUPT5H, GTF2E2, SUPT6H, SRP19, MARS1, HSCB, RPS24, SOD1,
RNF8, EIF2B4, GTPBP4, CDC123, TOP1, RPL6, TRMT112, VARS1, PCID2, DHX37, UBE2C, MED31, ATP6V1C1, CDC25B, MTBP, GPKOW, COPE, XRCC6, RBM14, MED26, TUBGCP2, POLR2D, PRPF8, NCAPH2, NAA15,
RANGAP1, HAUS4, NOP16, NOP56, SAR1A, FARSB, MCM4, PDRG1, CARS1, DUT, UTP4, H2BC9, EXOSC7, LSM4, H2BC3, ANKLE2, WDR70, GTF2A2, CHEK1, UFC1, ALDOA, TOP3A, MED21, SPRTN, TANGO6,
GTF2B, USP7, UBA1, RBBP4, PRPF19, GNL3, SPDL1, SMC5, PPP4C, TUT1, SDE2, POLR2L, MCM5, MCM6, PFDN5, NIFK, SGO1, PSMA1, COPS2, SMC6, NRDE2, SNRNP25, HAUS6, HDAC3, RAE1,
WDR82, TBCD, CTCF, TSG101, NUCLEOLIN, PCF11, CHAF1B, EIF2B5, PFDN1, PFDN2, SKP1, YRDC, NUS1, POLR2H, RFC5, NSA2, SMC4, SPCS3, RPL7L1, ALG1L1P, BUD23, CDC6, INTS2, COX17, EIF5A,
PSMA4, TARS1, EXOSC3, MASTL, TERF1, POLR2E, MAD2L1BP, VDAC1, RPL14, H3C14, RAD51C, LUC7L3, RNF20, ELAC2, ATP6V1E1, UPF2, SNF8, DCTN4, PSMD4, RPA1, RPL22, PSMB7, RPA2, HNRNPH1, TUBGCP5,
ANAPC15, RFC4, HYPK, RPL18, PSMA5, RPAP1, TPT1, COPA, NUDT21, DYNC1H1, EIF2B3, EIF1, HMGCR, SPOUT1, CDC5L, SNRPD2, RFC3, POLR1C, SRSF10, THOC5, FARSA, SF3A2, WARS1, BUD31, TXNL4A,
RPS9, RBM22, PSMC6, PPP2R1A, PPP1CB, POLR2I, DDX10, CTDNEP1, RMP64, KPNB1, TSR2, CCT2, RPP38, AAMP, TIMELESS, INTS4, XPO1, CIAO1, ZPR1, MTOR, ANAPC5, UPF1, BOP1, PWP2, EIF4E,
POMP, RNF113A, POLD2, CENPN, DONSON, EIF3CL, DCTN6, URI1, PSMB2, TRAPPC11, DCTN2, CLNS1A, HAUS3, HAUS7, GGPS1, USP5, RRP12, IMP4, MCM3AP, RPP30, PPP1R11, GPS1, NUP155, COPS8, SNAPC1,
PRELID3B, FCF1, SYMPK, SKA3, NRF1, TSLIG1, RUVBL1, VBP1, PRMT5, UTP20, MIS18BP1, TUBA1C, RSL1D1, PHAX, DDB1, SRBD1, ATP6V1B2, ZNG1C, ATP5PB, CCT7, SAP18, MTREX, ABT1, RPL38, PPP1R10,
NVL, NOPCHAP1, TM9SF3, EIF3M, PGAM4, SNRNP27, BCCIP, CHERP, MT1E, SNAPC3, CDC37, RBMXL1, POLR1B, GPX4, UTP6, RPS18, NMD3, TRNT1, UBA2, NCAPG, RPL4, NAA20, HNRNPA2B1, ANAPC4, KRT86,
CDC73, SCFD1, FZR1, CCT6A, FOSL1, RPSA, BRF2, NUP160, RPS13, POLE2, RHEB, UTP15, TOMM22, HCFC1, POLD3, PPP1R7, DHX15, UTP25, NUP133, BRIX1, GARS1, TTC1, ITGB5, TMED10, CENPE,
RRM2, EIF1AD, NUP93, EIF2S2, PSMD2, GTF3C1, PAK1IP1, ARPC4, NDUFB9, NCAPD3, CDC20, CRCP, RBM17, DDX18, EIF3I, SNAPC4, INCENP, SF3B4, USPL1, DNAAF10, FBXW11, ISG20L2, ITGAV, KRTAP4-11, HARS1,
TFDP1, PSMG3, POP4, ZNF593, PPIL4, FERMT2, THOC1, NSMCE4A, HNRNPL, UBE2S, PSMD14, TFIP11, CCAR1, PTPN11, PMF1-BGLAP, SF3A1, DHX36, MED28, VIRMA, ARGLU1, ATP6V1G1, BRF1, HAUS2, CDC42, GMPPB,
RPS4X, RPLP0, TIMM23, KANSL3, DHX16, EIF2S1, AK6, ANAPC2, PRPF39, PDPK1, LTV1, NOL6, PRPF3, H2AC16, NOL10, CLASRP, EXOSC2, TSR1, BMS1, DHX8, PRR13, LSM10, EWSR1, KIF4A, NRBP1,
SLU7, SMNDC1, FDX2, CHMP7, THOC3, RRP9, RPS6, POLR3F, KARS1, CHAF1A, RPP14, CDK7, DKC1, RPL24, SIN3A, SBNO1, BCAS2, PPP1R12A, CLSPN, BRD4, SNAPC2, CCDC59, GAK, CTNNBL1, PNPT1,
UBE2L3, RPL37, RBBP6, TRAPPC2, SMC1A, SNRPB, PAM16, WDR36, EXOSC8, EIF3J, CDK11A, SNRNP70, ACTB, NXF2, TXN, MED27, RABGGTA, PSMD13, HAUS5, CCNH, DCTN5, LSG1, ATP5F1D, CAPZB, ATXN10,
MCRS1, WDR18, PDCD7, ELOC, SMC2, GEMIN8, PLK4, MED17, DDX11, NLE1, PSMC1, MZT1, TRAPPC5, CCT5, SLC35B1, GTF2F2, H2AC15, AKIRIN2, RPS10, POLR3C, POLR3H, LIN52, LTO1, RNF103-CHMP3, NUP205,
RTEL1, EIF3C, NSMCE3, UBE2D3, TNPO3, CDS2, MCM10, NAA38, UBB, CFAP298, MMS22L, ETF1, TUBG1, BUB3, DDX27, DYNLL1, NACA, NAA25, RBM25, DNMT1, EIF3E, SMARCB1, BORA, PDSS1, PSMD1,
SLC7A6OS, H2BC4, ATP5F1A, GTF2A1, GTF3C2, SRRT, TUBGCP6, NOC2L, CNTROB, RNGTT, GEMIN4, GUK1, FAM32A, AGAP6, SF3B2, DMAP1, INTS8, RPL27, RRS1, DNAJC17, SPCS2, TAF1B, YAE1, SAP30BP, LSM11,
SLBP, NOM1, XRCC5, KRTAP4-2, PMF1, AATF, GBF1, NUBP2, SF3B1, COX20, KIF14, TP53RK, NOL7, URB2, NAA10, ATP5PO, ATP6V1D, DDX49, ZNF830, PPA1, H3-4, RRP15, RRP7A, MEPCE, PRPF38B,
UBA5, ATP5MG, PFDN6, RPS25, NUP50, LIN37, GET3, DDX51, SYS1, INTS3, LMNA, NOC4L, DHFR, GEMIN5, RPF2, PPP1R2, RPTOR, ORC1, KRTAP5-6, DDX59, EXOSC4, PKN2, RIOK2, MED18, RABL2A,
GRPEL1, LCE1A, LSM6, LIMS3, CACTIN, EXOSC5, INTS7, POTEM, UBE2V1, GPN3, GOLGA6A, SENP6, GINS3, DTYMK, MCM3, GGTLC2, TIPIN, BET1, DNAJA3, RNF4, PRPF6, GPHRA, RINT1, TMEM183A, NHP2,
PISD, CRKL, SUPV3L1, XRN2, ILF2, FNTA, NKAP, SRSF11, FEN1, SMARCA5, AURKA, MT1B, POLA1, NOL11, POTEJ, CINP, IPO7, TAF1A, U2SURP, WDR25, SKA2, ZNF492, UBAP1, TAF10, PRPF18,
GTF3A, POP7, RBBP5, MCMBP, C19orf53, NPAT, TIPARP, PPP1R8, COX7C, EAF1, BANP, DCTN3, H3C8, H2AC17, PSMB1, ARHGAP11B, CDIPT, H3C11, DDX23, RPAP3, DDX41, RBMX2, SCAP, STRAP, CHCHD4,
RHOQ, PYURF, ALG14, PSMB5, RPF1, H3C13, RBBP8, ZNF335, INO80, DDX24, KANSL2, SON, CUL3, URB1, SLC39A7, OSBP, 729574, PDAP1, RIOK1, WNK1, TRIM49D1, RAMAC, PGGT1B, RPL35, SSX4,
WDR3, USP37, TIMM44, TAF1C, H2BC11, SRP9, IFITM3, VPS18, CPSF6, ZNG1A, EXOSC9, PLRG1, HNRNPC, KRTAP9-4, PABPC1, NOP14, NSMCE2, TOMM40, SEC31A, DIAPH3, AHCTF1, KRTAP5-10, AFG3L2, SFPQ, PMPCA,
EIF5AL1, TIMM13, RARS1, DDX6, NPM1, ARHGAP11A, POLR3E, TRIAP1, UBE2NL, PTTG1, FSAF1, KRR1, CDK5RAP3, ESCO2, SRP72, TPR, MRTO4, TXNL4B, RMP24, CTR9, KRTAP4-4, NUP153, OPA1, DDX52, CENPO,
EXTL3, NELFA, NUP88, SDAD1, HJURP, ATP6V1H, THG1L, VPS37A, LCE1F, CRCT1, DNAJC8, VHL, EIF3G, ATRIP, C12orf75, ELMO2, SRP68, CENPA, FGFR1, RBM39, CENPI, UTP11, ALYREF, FIP1L1, XRN1,
SART1, NUP214, ATRX, NOLC1, CSTF3, ARHGAP5, ORC4, IPO13, NDUFC2-KCTD14, SGO2, MED29, RTF1, PCYT1A, ATP6V0D1, CSNK1A1, CENPQ, DDX46, ASAH1, NDC80, ARPC3, NOL8, TRA2B, BMPR1A, COPS4, HSPA8,
PRMT1, PABPN1, EEF1B2, NDUFB3, ARPP19, FNTB, NDUFAB1, PNMA6A, UQCRFS1, PTK2, KRTAP21-1, FBL, SNRNP35, FBXO42, TAF1, POTEI, LSM14A, AP2S1, STAMBP, GLRX5, MVK, RAB1A, SDHC, HTATSF1, CKAP2,
GET1, RPP40, LPAR1, RNPC3, CDK2, TUBB4B, ARID2, SKP2, AFG2B, HSPE1, TAF7, DHX9, YJU2B, DHFR2, NFYB, SMG5, KIF20A, USP10, CENPU, NSL1, RPL35A, EXT1, RRP1, KRTAP9-6, LARS2,
MBTPS1, H2BC8, MTPAP, H2AC6, CWC22, EIF5, DIS3, PPP2R2A, EFR3A, FAU, WTAP, KRTAP4-8, NBAS, H2AJ, POTEE, KANSL1, PRKRA, MIA2, MRPS21, WDR5, HSPD1, PFN1, TRAPPC13, ICE1, BTF3,
MCM7, CNOT7, CELSR2, POLE, ARCN1, GGTLC1, NOB1, TBCE, H2BC13, TBL1XR1, TRNAU1AP, SSB, DSN1, RPAP2, NOP9, NUDC, PRKAR1A, ATP6V1F, ETFRF1, PA2G4, NUP43, TEX10, USP8, POLR1A, VCL,
RPS2, NDUFA11, METTL14, GTF2F1, POLR1H, VMP1, H3C4, YWHAE, SMARCE1, MMS19, TIMM10, HSPA5, GNL2, ESF1, NUP35, GTF2H2C, KNL1, RSPH10B, OTUD5, CPSF1, MED9, MRPS25, HIGD2A, RNPS1, HUWE1,
TMEM242, PRPF40A, CSNK2B, NFYC, MYBBP1A, IARS2, ACTR8, TRRAP, PKM, NDUFB7, ECT2, CDK6, CDK4, FOXM1, MRPL57, LIN9, PSMC2, MLST8, H3C1, NDUFS2, ZNHIT6, NAE1, DSCR4, TBL3, METTL16,
ACTG1, SP3, ZBTB17, TAF12, BNIP1, MED12, HMGA1, KRTAP4-7, ANAPC11, EIF4E2, MIS12, SPDYE1, H2AC12, MARS2, COPG1, RBM19, TEAD1, PIGC, SRCAP, FCGR1BP, SNAPC5, TTC4, KRTAP5-11, XRCC4, UTP18,
HAUS8, CRIPTO, ENY2, LCMT1, EIF3L, TGS1, MRPS17, FAM86C1P, GABPA, NRBF2, CENPL, TTK, UTP14A, WDR12, GEMIN7, ABCF1, OSGEP, RFC2, RPL26L1, PMPCB, RNF168, GRWD1, TIMM9, IL1R1, EIF4B,
INO80B, CAMLG, LENG8, POLR1D, UQCRQ, GEMIN6, STX18, MT1A, TBCA, DROSHA, HNRNPU, RGPD1, AMY1B, PPT2, EAPP, DUXA, PARL, CD3D, MRPS18C, MRPL35, TSEN2, NOP10, EIF1AX, TARDBP, RPN2,
ATP23, ADAR, MET, ARID4B, ZNF431, TMA16, UBE2G2, CIAPIN1, SSX2, MED7, RPN1, ARFRP1, NDUFS1, CDCA8, ZC3H13, PLGLB2, VTI1B, ATP5PD, EGR2, GTF3C3, NFRKB, NFYA, POLR1G, ALG1, FOXF1,
NGDN, CALM2, DEFB103B, ACIN1, EIF5B, THAP5, SLX4, NDUFB4, RAD21, SMS, RAP1B, UROD, SUDS3, DHX38, MRPL10, H3C3, ATP5F1B, ARL14EP, GNL3L, PTMS, TRIP12, PELP1, MRPL23, FKBP1A, ESS2,
ANLN, TMEM258, DAXX, TCOF1, VCY, USP17L5, PRAMEF11, NOL9, MAP3K7, GIGYF2, HMGB3, MICOS10, RBM42, COX19, TBK1, SETD1A, ATP5F1C, FAM25A, H3-5, PRDX3, UQCRB, NASP, NXF2B, CASTOR3P, CMTM6,
NUP54, SMG6, AP1S2, ZNF207, PPAN-P2RY11, ERCC6-PGBD3, AKR1B15, SCD, IST1, SSU72, PTMA, CHMP3, EIF1AY, NCAPD2, NDUFB1, UQCRH, METAP1, KRTAP5-5, NXT1, NDUFS5, NDUFA6, COX7B, HGS, KLRC2, EXOC3,
SKIC8, NUP62, PGAM1, SRSF6, EBNA1BP2, NOP53, SRPRA, MRPL41, COX6C, AADAT, YAP1, CFAP20, PLAA, NELFCD, MAPRE1, PSMD7, SLC9B1, ERCC2, GPRASP3, YEATS4, SNAPIN, ATP5PF, ALCAM, TTI2, CEP290,
H2BC6, ARL5A, NDOR1, NCAPH, ISY1, MAPK8, QRSL1, DRD5, NDUFB8, MAGED4, NELFE, H3-3B, MBTPS2, ERI1, LMNB1, ZNHIT2, LLPH, PDC, SMG1, ZNF285, HASPIN, TUBB2B, BAZ1B, SCARF1, WBP1,
NDUFAF3, MED8, SMARCC2, KRTAP19-6, LAMTOR3, CORT, NUMA1, DENR, LDHA, DHPS, KIF18A, SUGT1, REST, DNM2, H3C6, MED10, TGIF1, GEMIN2, PMCH, DGCR8, TM2D1, NDUFAF4, EHMT2, COXFA4, YPEL5,
KRTAP5-1, PSMD8, RNMT, MAX, ORC3, TLN1, NUP107, POTEG, ZNHIT3, SPRR2G, HOXD13, MYO1G, CCDC174, ANKRD65, CCDC144A, ISCA2, TADA2A, CENPP, NELFB, FAM91A1, NDUFS8, STIL, ZNF559, MYD88, RAPGEF1,
PDCL3

Screen: Cell-essential genes in Hs 683
Genes with a Scaled Bayesian Factor (BF) greater than 0 were identified as fitness genes (hits) for this cell line in this CRISPR screen. The modified BAGEL analysis computed gene-level BFs by the sgRNAs by averaging them instead of summing them. A 5% FDR threshold was used.
Cells: Hs 683 (Glioma Cell Line)
Setup: Timecourse, 14 Days
Phenotype: cell proliferation
